# CPC004 HA1E 6H-doxepin hydrochloride-10.0

Organism: Homo sapiens
Source: Enrichr library LINCS L1000 Chem Pert
Set type: genes differentially expressed after treatment with a drug or compound
Resource: https://clue.io/

Up-regulated or higher (155):
TJAP1, ENPP1, EPHX2, GRK6, OSBPL7, ITPR1, KIAA0509, PTMA, CTSE, KERA, IQGAP1, HACL2, ENDOU, KCNA3, IGF1R, WSB1, KRT4, DNAJC6, MSX1, XK, ITGA10, MRPL24, CLCNKB, HTR2C, OGFRL1,
NRIP3, IPO7, KRT38, IL12A, DLGAP2, IFT122, APEH, ATXN1, TXNRD1, PREPL, CWH43, IL16, CTNNAL1, WASHC3, HLA-DRA, PLXNB2, NSDHL, INTS9, BAG3, EBLN2, LOX, RBCK1, H2BC8, KAT8, SIGLEC8,
HTR3A, NAV2, ZNF365, IDUA, LAX1, PNLIPRP2, TAPBPL, MDN1, SPICE1, USP6NL, MARS1, HMGA2, NCR1, NPM1, PSMD10, GABBR2, COX7A2, CYP2E1, MYCBP2, KPNB1, PLPBP, AOX1, EPS8, YRDC, CPOX,
HTR5A, NR2E3, P2RY2, INO80B, CDK13, CACNB2, MAP3K7, ITPK1, CAPG, JAG1, PRDM2, CDC14B, LRTM1, KCNK7, MPP3, JMJD7, UCP3, SYTL2, NPAS2, ATN1, MVB12B, DCAF11, KDM4A, PSG3, PPP1CA,
TBC1D1, KRT31, CAST, TAF6, CEP76, POLR2I, LDLRAP1, PPAT, CDC14A, NFKBIB, HUS1, RFC5, ADAM23, LIMCH1, PEBP1, ITGA2B, PTGDR, KLHL20, CALY, IER3, DPF2, PMP22, CD81, NPHS2, PRKX,
HSPA13, DLD, ANKRD12, DDR2, NPAS1, IMPG1, PATJ, CLIP1, HEMK1, SHC1, CTSL, PPP2R5D, NPHS1, OR10J1, PTPRC, DKFZP434A062, TAX1BP1, API5, CEP104, APLNR, AFF1, ZNF10, PPP2R5B, HUNK, ABCE1,
P2RY14, IDH3A, EP300, MAPRE3, ATP5F1D

Down-regulated or lower (66):
- ABCF3 (ATP binding cassette subfamily F member 3)
- ADAMTS12 (ADAM metallopeptidase with thrombospondin type 1 motif 12)
- ADAMTS2 (ADAM metallopeptidase with thrombospondin type 1 motif 2)
- ADCY2 (adenylate cyclase 2)
- ADRB2 (adrenoceptor beta 2)
- ADRB3 (adrenoceptor beta 3)
- AP1M2 (adaptor related protein complex 1 subunit mu 2)
- AQP1 (aquaporin 1 (Colton blood group))
- ARHGAP15 (Rho GTPase activating protein 15)
- ARHGAP35 (Rho GTPase activating protein 35)
- ATF7IP (activating transcription factor 7 interacting protein)
- B4GALT7 (beta-1,4-galactosyltransferase 7)
- BABAM2 (BRISC and BRCA1 A complex member 2)
- BAX (BCL2 associated X, apoptosis regulator)
- BBX (BBX high mobility group box domain containing)
- BCR (BCR activator of RhoGEF and GTPase)
- BRD4 (bromodomain containing 4)
- BTC (betacellulin)
- CA12 (carbonic anhydrase 12)
- CALM1 (calmodulin 1)
- CALR (calreticulin)
- CAPN6 (calpain 6)
- CASP2 (caspase 2)
- CDC5L (cell division cycle 5 like)
- CDK10 (cyclin dependent kinase 10)
- CEP135 (centrosomal protein 135)
- CEP83 (centrosomal protein 83)
- CHD3 (chromodomain helicase DNA binding protein 3)
- CLDN7 (claudin 7)
- CORIN (corin, serine peptidase)
- DNAI2 (dynein axonemal intermediate chain 2)
- DOK4 (docking protein 4)
- DR1 (down-regulator of transcription 1)
- DSP (desmoplakin)
- ECEL1 (endothelin converting enzyme like 1)
- ELK4 (ETS transcription factor ELK4)
- ENO1 (enolase 1)
- ESR1 (estrogen receptor 1)
- ESS2 (ess-2 spliceosome associated protein)
- EVA1B (eva-1 homolog B)
- FAM215A (family with sequence similarity 215 member A)
- FAS (Fas cell surface death receptor)
- FMO2 (flavin containing dimethylaniline monoxygenase 2)
- FOS (Fos proto-oncogene, AP-1 transcription factor subunit)
- FXR1 (FMR1 autosomal homolog 1)
- GAPDH (glyceraldehyde-3-phosphate dehydrogenase)
- HADH (hydroxyacyl-CoA dehydrogenase)
- HADHB (hydroxyacyl-CoA dehydrogenase trifunctional multienzyme complex subunit beta)
- HDHD5 (haloacid dehalogenase like hydrolase domain containing 5)
- HES1 (hes family bHLH transcription factor 1)
- HLA-DMA (major histocompatibility complex, class II, DM alpha)
- HMGCS1 (3-hydroxy-3-methylglutaryl-CoA synthase 1)
- HTRA1 (HtrA serine peptidase 1)
- KDELR2 (KDEL endoplasmic reticulum protein retention receptor 2)
- KDSR (3-ketodihydrosphingosine reductase)
- KXD1 (KxDL motif containing 1)
- NALF2 (NALCN channel auxiliary factor 2)
- NCK2 (NCK adaptor protein 2)
- NFATC4 (nuclear factor of activated T cells 4)
- PLEKHJ1 (pleckstrin homology domain containing J1)
- REX1BD (required for excision 1-B domain containing)
- RFC2 (replication factor C subunit 2)
- SZRD1 (SUZ RNA binding domain containing 1)
- TIPARP (TCDD inducible poly(ADP-ribose) polymerase)
- TOP2A (DNA topoisomerase II alpha)
- ZNF451 (zinc finger protein 451)
